Set: CPD002 PC3 6H-chrysene-1,4-quinone-10.0
Species: Homo sapiens
Database: Enrichr library LINCS L1000 Chem Pert
Set type: genes differentially expressed after treatment with a drug or compound
Resource: https://clue.io/

Up-regulated or higher (56):
LOX, HLA-DQA1, SIKE1, NPEPL1, CHRM2, RAP1GAP, CCDC25, ZSWIM1, PNLIPRP2, ZWILCH, ZWINT, RFPL2, EDA2R, APEH, RPL18, DRD1, SERPINB13, L1CAM, PHGDH, REEP4, MAPK13, SLC22A1, PRKCH, SSTR3, PGAM1,
PKLR, RPA1, EPS8, NPAS2, ITGA6, RREB1, AASS, PLXDC1, FGA, SPINK2, PPP1R14B, ERG, MIS18A, NPBWR2, WNT7A, ERC2, WSB2, PMP22, NQO2, ATP2C1, PLXNA1, PRX, BEX4, SOX11, AMZ2,
FAM234B, CD1C, RGS5, SLC3A2, CALCRL, CLEC16A

Down-regulated or lower (32):
AFM, ALPG, ATP2B1, ATP6V1C1, BAHCC1, BAHD1, BLOC1S1, CCL5, CD33, CDK13, COLGALT2, CRCT1, CTNNA1, DNAJB1, EAPP, EHMT1, FCGR2C, G3BP1, H2BC8, HAT1, HNRNPH2, IGFBP1, IL6ST, ITCH, ITGB4,
MTCL1, MVB12B, NOS3, PCMT1, PPIE, TFAP2A, ZNF83
